Organism: Rattus norvegicus
Source: Enrichr library TG GATES 2020
Set type: genes differentially expressed in rat or human cells and tissues after a compound
Resource: https://toxico.nibiohn.go.jp/english/

Genes (261):
A2ml1, Abcc3, Acaa2, Acat1, Dap, Aco1, Acot1, Acot12, Acot2, Acot3, Acot4, Acox2, Acsf2, Acsl4, Acsm5, Adam22, Adh4, Adss1, Agl, Aig1, Akr7a3, Aldh1a1, Angptl4, Ankrd44, Apex1,
Apoa4, Apom, Arpp19, Atf5, Atl3, Atp2b2, B4galnt1, B4galt1, Bche, Bcl3, Bco1, C20h6orf136, Cadm1, Camk2n1, Caprin1, Cav2, Cbr4, Ccn2, Cd163, Cd63, Chek1, Cib2, Cidea, Clec4a3, Cmbl,
Col4a5, Coq10a, Cpt2, Crat, Creld2, Crem, Crot, Crppa, Crybg2, Csrp1, Ctla2a, Cxcl11, Cxcl14, Cyp26a1, Cyp2d4, Cyp2j4, Cyp4a1, Cyp4a3, Cyp4f6, Cyp4v3, Dact2, Decr1, Decr2, Dhdds, Dhrs4,
Dio1, Dph5, Ech1, Eci1, Ehhadh, Lbp, Enc1, Epcam, Ephx1, Ero1b, Etfdh, Eva1a, Exosc8, Extl1, F5, Fabp7, Fastkd2, Fgfr3, Fgl2, Foxh1, Gart, Gas6, Gclc, Gde1, Glyatl2, Gnat3,
Gpr108, Gpr146, Gramd2b, Grtp1, Gsta3, Gstm7, Gulo, Gyg1, H1f0, Hadha, Hadhb, Hdc, Hes6, Hexb, Hibch, Hmgcl, Hsd3b7, Hsdl2, Icoslg, Ifit1, Il33, Ildr2, Impdh2, Inhba, Inpp1,
Insig1, Ipo5, Klhdc7a, Lect2, Lgsn, LOC100912041, LOC100912093, LOC102547700, LOC102554026, LOC501038, LOC684841, Lonp2, Loxl2, Lrp11, Lrp3, Lrp5, Lrrc8c, Lrtm2, Lynx1, Lyplal1, Lysmd4, Mal2, Mbp, Mcrip2, Me1,
Mgat4b, Mgst2, Mipep, Mkrn1, Mmd2, Mrps33, Msmo1, Mthfr, Nampt, Nbn, Nceh1, Ndufv3, Nectin3, Nim1k, Nolc1, Nox4, Slc66a2, Nr1i3, NUDT10, Nudt6, Nupr1, Oaf, Obp3, Olr59, Otub2,
P2ry2, Pcsk6, Pdcd4, Pdcl3, Pde4b, Pdgfrb, Pdha1, Pex11a, Phb2, Pkib, Pklr, Pkp4, Plekhb1, Plin3, Pnn, Ppm1k, Ppp1r14a, Ppp4r2, Prodh1, Ptgfrn, Ptgr3, Rab30, Raph1, Rars2, Rdh5,
Rnaseh2b, Rnf144a, Rnls, Rogdi, Rpa1, Rprm, Rtn4, Rtn4rl2, Scn1b, Sdf2l1, Serpina7, Simc1, Skil, Slc12a7, Slc16a10, Slc16a13, Slc17a1, Slc17a3, Slc22a5, Slc22a8, Slc25a12, Slc25a20, Slc29a1, Slc30a1, Slc39a4,
Slc43a1, Slc46a3, Slc4a4, Slc60a2a, Slc6a9, Slco1a4, Smim1, Sparcl1, Spin2b, Srgn, Srsf9, Srxn1, Stat1, Sulf2, Sult2b1, Tardbp, Timm10b, Timm21, Tkfc, Tle1, Tmem164, Tor3a, Trim2, Trip10, Tusc3,
Txnrd1, Uba5, Ugt2b1, Ugt2b34l1, Vnn1, Vwa8, Wsb1, Yars2, Ypel3, Zfp68

Set: 14d CMP
